CPC006 HA1E 24H-BRD-A62809825-10.0
Homo sapiens, Enrichr library LINCS L1000 Chem Pert

Set type: genes differentially expressed after treatment with a drug or compound
Resource: https://clue.io/

Up-regulated or higher (135):
- ECPAS (Ecm29 proteasome adaptor and scaffold)
- FBXL12 (F-box and leucine rich repeat protein 12)
- ETV5 (ETS variant transcription factor 5)
- CZIB (CXXC motif containing zinc binding protein)
- DGCR6L (DiGeorge syndrome critical region gene 6 like)
- HUNK (hormonally up-regulated Neu-associated kinase)
- TRPV6 (transient receptor potential cation channel subfamily V member 6)
- JUN (Jun proto-oncogene, AP-1 transcription factor subunit)
- CNTN1 (contactin 1)
- DAPK1 (death associated protein kinase 1)
- CPED1 (cadherin like and PC-esterase domain containing 1)
- FRS3 (fibroblast growth factor receptor substrate 3)
- CTF1 (cardiotrophin 1)
- FAM13B (family with sequence similarity 13 member B)
- CPD (carboxypeptidase D)
- PYGL (glycogen phosphorylase L)
- CCDC144A (coiled-coil domain containing 144A)
- CCL25 (C-C motif chemokine ligand 25)
- NFIB (nuclear factor I B)
- CA4 (carbonic anhydrase 4)
- COL8A2 (collagen type VIII alpha 2 chain)
- ACP1 (acid phosphatase 1)
- CAV3 (caveolin 3)
- TPM1 (tropomyosin 1)
- DSE (dermatan sulfate epimerase)
- GDI2 (GDP dissociation inhibitor 2)
- CPA4 (carboxypeptidase A4)
- ABCA1 (ATP binding cassette subfamily A member 1)
- ADAM23 (ADAM metallopeptidase domain 23)
- FSCN1 (fascin actin-bundling protein 1)
- CDHR1 (cadherin related family member 1)
- EGF (epidermal growth factor)
- CHST5 (carbohydrate sulfotransferase 5)
- RPA2 (replication protein A2)
- HTR2C (5-hydroxytryptamine receptor 2C)
- DRD2 (dopamine receptor D2)
- ASB6 (ankyrin repeat and SOCS box containing 6)
- VWA7 (von Willebrand factor A domain containing 7)
- TMEM50A (transmembrane protein 50A)
- ERLIN1 (ER lipid raft associated 1)
- CGGBP1 (CGG triplet repeat binding protein 1)
- ITGA10 (integrin subunit alpha 10)
- LOC145678
- PIH1D1 (PIH1 domain containing 1)
- FBXO9 (F-box protein 9)
- KLF3-AS1 (KLF3 antisense RNA 1)
- MISP (mitotic spindle positioning)
- APOOL (apolipoprotein O like)
- CAMSAP2 (calmodulin regulated spectrin associated protein family member 2)
- AQP5 (aquaporin 5)
- CD58 (CD58 molecule)
- SIGLEC8 (sialic acid binding Ig like lectin 8)
- ADH5 (alcohol dehydrogenase 5 (class III), chi polypeptide)
- CRTAP (cartilage associated protein)
- TRAP1 (TNF receptor associated protein 1)
- ADAMTS5 (ADAM metallopeptidase with thrombospondin type 1 motif 5)
- APOBEC3G (apolipoprotein B mRNA editing enzyme catalytic subunit 3G)
- GNG5 (G protein subunit gamma 5)
- BTF3P11 (basic transcription factor 3 pseudogene 11)
- APOE (apolipoprotein E)
- INO80B (INO80 complex subunit B)
- RAB3GAP1 (RAB3 GTPase activating protein catalytic subunit 1)
- GPD2 (glycerol-3-phosphate dehydrogenase 2)
- EPN2 (epsin 2)
- PRAF2 (PRA1 domain family member 2)
- THAP11 (THAP domain containing 11)
- COQ8A (coenzyme Q8A)
- GRSF1 (G-rich RNA sequence binding factor 1)
- PTPRF (protein tyrosine phosphatase receptor type F)
- ABRAXAS2 (abraxas 2, BRISC complex subunit)
- ESR1 (estrogen receptor 1)
- ATP2B1 (ATPase plasma membrane Ca2+ transporting 1)
- UBE2C (ubiquitin conjugating enzyme E2 C)
- PRAMEF11 (PRAME family member 11)
- SNCA (synuclein alpha)
- HTR3A (5-hydroxytryptamine receptor 3A)
- ANAPC5 (anaphase promoting complex subunit 5)
- HDAC6 (histone deacetylase 6)
- DAZAP2 (DAZ associated protein 2)
- NPM1 (nucleophosmin 1)
- UBQLN2 (ubiquilin 2)
- PLS1 (plastin 1)
- C5 (complement C5)
- DSG1 (desmoglein 1)
- TMEM39B (transmembrane protein 39B)
- TAX1BP1 (Tax1 binding protein 1)
- CAV2 (caveolin 2)
- PRKAG2 (protein kinase AMP-activated non-catalytic subunit gamma 2)
- TRIM13 (tripartite motif containing 13)
- KRT10 (keratin 10)
- WASHC3 (WASH complex subunit 3)
- PSORS1C2 (psoriasis susceptibility 1 candidate 2)
- DCAF10 (DDB1 and CUL4 associated factor 10)
- ASRGL1 (asparaginase and isoaspartyl peptidase 1)
- ACP2 (acid phosphatase 2, lysosomal)
- CEP76 (centrosomal protein 76)
- ARID5A (AT-rich interaction domain 5A)
- MAPRE3 (microtubule associated protein RP/EB family member 3)
- LDAH (lipid droplet associated hydrolase)
- GALK1 (galactokinase 1)
- MNAT1 (MNAT1 component of CDK activating kinase)
- PLEKHH3 (pleckstrin homology, MyTH4 and FERM domain containing H3)
- SYNGR3 (synaptogyrin 3)
- GRID2 (glutamate ionotropic receptor delta type subunit 2)
- TGM2 (transglutaminase 2)
- GTSE1 (G2 and S-phase expressed 1)
- MVB12B (multivesicular body subunit 12B)
- CXCL11 (C-X-C motif chemokine ligand 11)
- NPM3 (nucleophosmin/nucleoplasmin 3)
- ELAVL1 (ELAV like RNA binding protein 1)
- DIAPH1 (diaphanous related formin 1)
- ALDH1L1 (aldehyde dehydrogenase 1 family member L1)
- ADGRD2 (adhesion G protein-coupled receptor D2)
- EMX1 (empty spiracles homeobox 1)
- FBXO21 (F-box protein 21)
- ATP11B (ATPase phospholipid transporting 11B (putative))
- CBLL1 (Cbl proto-oncogene like 1)
- BBLN (bublin coiled coil protein)
- RBM15B (RNA binding motif protein 15B)
- KRT5 (keratin 5)
- DYNC2LI1 (dynein cytoplasmic 2 light intermediate chain 1)
- UNC93B1 (unc-93B1 regulator of TLR signaling)
- DYRK2 (dual specificity tyrosine phosphorylation regulated kinase 2)
- CEP83 (centrosomal protein 83)
- PTK2B (protein tyrosine kinase 2 beta)
- GP9 (glycoprotein IX platelet)
- SPICE1 (spindle and centriole associated protein 1)
- H4C1 (H4 clustered histone 1)
- ANP32A (acidic nuclear phosphoprotein 32 family member A)
- CYP2W1 (cytochrome P450 family 2 subfamily W member 1)
- CREBL2 (cAMP responsive element binding protein like 2)
- OSBPL7 (oxysterol binding protein like 7)
- TNK2 (tyrosine kinase non receptor 2)
- C2CD5 (C2 calcium dependent domain containing 5)
- AKR1C2 (aldo-keto reductase family 1 member C2)

Down-regulated or lower (155):
ZNF10, PTPRC, TMED10, DEGS1, DHRS12, TP53BP1, GTF2E2, NOTCH1, AP3D1, FDFT1, CDC14B, CDKN2D, PXN, SUB1, APBB2, GMNN, CTAGE11P, NCK2, COL10A1, CTDP1, CDK2, ASB8, ACSBG1, CCDC59, OXCT1,
RABEPK, KIFBP, GPLD1, PRCP, C11orf71, BZW1, RECK, HROB, AGPAT4, SPAG7, ACTR5, ADCY2, CEP135, CENPC, COPZ2, GOLPH3, CHL1, BBS9, TSPAN3, DRAM1, LDAH, KCTD5, CLN8, NOP14-AS1, CRYBB1,
BLCAP, XBP1, AKT1, ZNF148, CHD7, DDX3X, ARHGEF2, ERAL1, DNAH6, CACNG4, RNMT, BABAM2, BBS4, CIZ1, ARRB2, ADARB1, STAT5B, FLAD1, LRRC41, ASIC2, DBI, GTF2A1, ITGB2, BTF3, ELOC,
PPWD1, TGFBR2, CALR, CALM1, ARID5B, PPIL2, CEP72, PUF60, BCLAF1, NNT, ARHGEF16, AKR1C1, LAMB4, CALU, CDC16, DDX4, EHMT1, TMEM230, EPS8L2, CD7, EGFR, CHRNA4, APPBP2, F11R, FAIM,
CCR1, CACNG5, GHR, FXYD7, TSKU, COL16A1, PTPN1, ALPL, N4BP2L2-IT2, IER3IP1, ATXN7L1, GET1, LYRM1, DKC1, NTRK2, RAC2, COPZ1, BBIP1, LINC00574, ATP8A1, ACAA2, CDC42BPA, ADRB2, GRK3, NALF2,
DNAJC9, ENPP1, AMOT, HLA-DMA, CD36, ANGEL2, ABI2, ST6GALNAC2, ATF7IP, TM9SF2, CEP57, RPN1, HLA-DRA, POP4, ANXA11, MAPKAPK2, GNL3L, CDK5RAP3, APMAP, BLVRA, AHNAK, CCDC92, NUP133, CD28, GM2A,
NUS1P3, DOK4, PLSCR1, ADA, SLC5A6
